# CRCGN013_HEPG2_24H:D05

Organism: Homo sapiens
Source: Harmonizome dataset Carcinogenome Chemical Perturbation Carcinogenicity Signatures
Set type: small molecule perturbation
Association: gene-small molecule perturbation associations by differential expression of gene following small molecule perturbation
Measurement: gene expression by L1000 assay

tretinoin 2.51 um perturbation at 24 h in HEPG2 (Carcinogenome)

Increased expression (34):
LCN2, MLLT11, ABCC5, HOXA5, CEBPA, HMOX1, MAMLD1, ADGRE5, PARP2, NFKBIA, E2F2, GFOD1, STK10, RPP38, PACSIN3, IKZF1, PCK2, RAB11FIP1, CASP2, ECH1, ETS1, SMARCD2, NFIL3, RAB21, POLE2,
WFS1, DDIT4, LPAR2, IFT52, MINDY1, APOC1, MCM3, KLHDC2, ZNF318

Decreased expression (35):
- DUSP6 (dual specificity phosphatase 6)
- CAB39 (calcium binding protein 39)
- ZNF586 (zinc finger protein 586)
- SLC2A6 (solute carrier family 2 member 6)
- INPP1 (inositol polyphosphate-1-phosphatase)
- PLK1 (polo like kinase 1)
- DNAJA3 (DnaJ heat shock protein family (Hsp40) member A3)
- IER3 (immediate early response 3)
- MVP (major vault protein)
- SLC35F2 (solute carrier family 35 member F2)
- S100A4 (S100 calcium binding protein A4)
- TNFRSF21 (TNF receptor superfamily member 21)
- GLRX (glutaredoxin)
- MAP4K4 (mitogen-activated protein kinase kinase kinase kinase 4)
- DRAP1 (DR1 associated protein 1)
- CHEK1 (checkpoint kinase 1)
- CDC20 (cell division cycle 20)
- DERA (deoxyribose-phosphate aldolase)
- EDN1 (endothelin 1)
- PAM16 (presequence translocase associated motor 16)
- FAT1 (FAT atypical cadherin 1)
- SPAG4 (sperm associated antigen 4)
- USP6NL (USP6 N-terminal like)
- REEP5 (receptor accessory protein 5)
- PDHX (pyruvate dehydrogenase complex component X)
- TUBB6 (tubulin beta 6 class V)
- GNAS (GNAS complex locus)
- RPS5 (ribosomal protein S5)
- RAI14 (retinoic acid induced 14)
- UGDH (UDP-glucose 6-dehydrogenase)
- BOP1 (BOP1 ribosomal biogenesis factor)
- TLCD3A (TLC domain containing 3A)
- VDAC1 (voltage dependent anion channel 1)
- DSG2 (desmoglein 2)
- SLC19A2 (solute carrier family 19 member 2)
